Organism: Homo sapiens
Source: Harmonizome dataset CMAP Signatures of Differentially Expressed Genes for Small Molecules
Set type: small molecule perturbation
Association: gene-small molecule associations by differential expression of gene following small molecule perturbation
Measurement: gene expression by microarray

Increased expression (99):
GUCA2A, F5, SMG7, STC1, SV2A, BCL11A, CYP3A5, LEPR, TFAP2B, VAV2, GABRB2, CREB3L1, BHMT, SYCE1L, CATSPERZ, TNFSF10, OR1G1, ARVCF, DOK4, MEFV, CLEC2B, PDE4DIP, ANKZF1, GLUL, ERO1B,
ZNF589, ONECUT2, ACRV1, PTGER1, PARVA, SCN2B, CA1, CLCN7, GRK4, JAM2, WHRN, MAP2K7, HTR3A, RNF126P1, AIPL1, TLR8, SERPINA5, PEX16, PAX5, KIR2DL5A, ALDH1B1, MAN1A2, GAST, PCOTH, PAX8,
KLHL25, ALDOB, TPMT, PITX1, NPFF, CASP4, AKAP8L, F12, CNTN1, IL1R2, TCP11L1, DNAJC4, IFNAR1, APLNR, C1orf105, CCR7, HMGB3P1, SKIC8, KDM5C, DSC1, SLC16A5, UST, SNAPC2, GSTA1, GAR1,
TCP10L, IL23A, ARK2N, PPP6R2, MC2R, KCNN1, TTLL5, S100A9, CIRSR, SLFN12, QKI, CNTNAP3B, ARHGDIB, RAC2, KMT5A, EHD1, NR2E3, RBP4, NACA4P, PCDH1, THRB, ATP6V0A2, WNT10B, ZSCAN2

Decreased expression (99):
ACTL8, ACTR3B, ADAP2, AMPD2, AMPD3, ANKHD1, B3GNT3, BAHCC1, BBC3, C10orf95, C1orf21, C5, CASD1, CBR4, CD3D, CHST11, CLIC2, CYP1A1, DAPP1, DBR1, DEPTOR, DNAJA4, DNAL4, DYNC2H1, EFNA3,
ENTPD7, ERMP1, F3, FAM30A, FAR2, FPGT, FRK, FZD3, GLI3, HNRNPA3P1, HOXC5, HTR1E, IL12RB1, INCENP, ITGA2, KIAA0894, KIF13B, KLHL21, LAMA5, LMBRD1, LZTR1, MAP3K8, MED18, MTCL1, MYLIP,
NELL2, NME7, NOL12, NRSN2, OPRPN, OVGP1, PCDHA9, PLD2, PLEKHO2, PPIP5K1, PRDM14, PRELID3A, PRKAR2B, PRRG2, PTPRE, QPCT, RAPSN, RARS1, RDH14, RGS2, RIDA, RPL23AP32, SCHIP1, SECTM1, SGPP1,
SIRT6, SLIT2, SNIP1, STAG3L4, STARD13, STK16, TAB1, TEX30, TINF2, TMEM62, TNFRSF11A, TOMM22, TRAIP, UBTD1, VGF, WDR62, ZMAT5, ZNF204P, ZNF350, ZNF442, ZNF516, ZNF654, ZNF701, ZNF74

Set: benserazide-6482
